Gene list: CPC007 A549 6H-BRD-A76641868-10.0
Species: Homo sapiens
Database: Enrichr library LINCS L1000 Chem Pert
Set type: genes differentially expressed after treatment with a drug or compound
Resource: https://clue.io/

Up-regulated or higher (36):
- ADH5 (alcohol dehydrogenase 5 (class III), chi polypeptide)
- AFF1 (ALF transcription elongation factor 1)
- ANK2 (ankyrin 2)
- APC2 (APC regulator of Wnt signaling pathway 2)
- ARID4B (AT-rich interaction domain 4B)
- ATAD2 (ATPase family AAA domain containing 2)
- ATP2B1 (ATPase plasma membrane Ca2+ transporting 1)
- CCDC92 (coiled-coil domain containing 92)
- CETN3 (centrin 3)
- CFAP298 (cilia and flagella associated protein 298)
- CHMP3 (charged multivesicular body protein 3)
- CLCN7 (Cl-/H+ antiporter 7)
- COIL (coilin)
- CYP2W1 (cytochrome P450 family 2 subfamily W member 1)
- DEXI (Dexi homolog)
- DYSF (dysferlin)
- GAR1 (GAR1 ribonucleoprotein)
- GGCX (gamma-glutamyl carboxylase)
- GINS2 (GINS complex subunit 2)
- GSDME (gasdermin E)
- IGHM (immunoglobulin heavy constant mu)
- JAK2 (Janus kinase 2)
- LMO4 (LIM domain only 4)
- MAP2K2 (mitogen-activated protein kinase kinase 2)
- MFSD1 (major facilitator superfamily domain containing 1)
- NAXD (NAD(P)HX dehydratase)
- NOTCH1 (notch receptor 1)
- NSUN6 (NOP2/Sun RNA methyltransferase 6)
- OLFML2B (olfactomedin like 2B)
- PROS1 (protein S)
- PSMC6 (proteasome 26S subunit, ATPase 6)
- TIMM22 (translocase of inner mitochondrial membrane 22)
- ZWILCH (zwilch kinetochore protein)
- ZWINT (ZW10 interacting kinetochore protein)
- ZXDB (zinc finger X-linked duplicated B)
- ZXDC (ZXD family zinc finger C)

Down-regulated or lower (26):
ABCB6, ADCY2, ADRA1A, ARFRP1, ASGR2, ATP5PB, ATP6V0E1, BNIP3L, CACNA1C, CDK1, CDK6, CLN5, CMAS, COG7, CRY2, CTRB2, CTSD, FAM149B1, GLE1, HOXD10, MMP2, NR3C1, PYCR1, RAE1, XBP1,
ZC2HC1C
